BRD-A19500257_geldanamycin_HS578T_24_h_0.12_um
Homo sapiens, Harmonizome dataset LINCS L1000 CMAP Signatures of Differentially Expressed Genes for Small Molecules

Set type: small molecule perturbation
Association: gene-small molecule associations by differential expression of gene following small molecule perturbation
Measurement: gene expression by L1000 assay

Increased expression (148):
- 1060P11.3
- ABCC4 (ATP binding cassette subfamily C member 4 (PEL blood group))
- ACSL3 (acyl-CoA synthetase long chain family member 3)
- ADAM10 (ADAM metallopeptidase domain 10)
- ADGRG6 (adhesion G protein-coupled receptor G6)
- AFF1 (ALF transcription elongation factor 1)
- AHSA1 (activator of HSP90 ATPase activity 1)
- APOL1 (apolipoprotein L1)
- AQP3 (aquaporin 3 (Gill blood group))
- ARG2 (arginase 2)
- ARID4B (AT-rich interaction domain 4B)
- ASPM (assembly factor for spindle microtubules)
- ASS1 (argininosuccinate synthase 1)
- AURKA (aurora kinase A)
- BAG3 (BAG cochaperone 3)
- BBX (BBX high mobility group box domain containing)
- BCL11A (BCL11 transcription factor A)
- BID (BH3 interacting domain death agonist)
- BRD8 (bromodomain containing 8)
- BUB1 (BUB1 mitotic checkpoint serine/threonine kinase)
- CA12 (carbonic anhydrase 12)
- CALCA (calcitonin related polypeptide alpha)
- CCL20 (C-C motif chemokine ligand 20)
- CCNB2 (cyclin B2)
- CCNG1 (cyclin G1)
- CCNI (cyclin I)
- CCT2 (chaperonin containing TCP1 subunit 2)
- CD1E (CD1e molecule)
- CD24 (CD24 molecule)
- CDC25B (cell division cycle 25B)
- CEACAM1 (CEA cell adhesion molecule 1)
- CEBPD (CCAAT enhancer binding protein delta)
- CENPE (centromere protein E)
- CFB (complement factor B)
- CHEK2 (checkpoint kinase 2)
- CHN1 (chimerin 1)
- CKS2 (CDC28 protein kinase regulatory subunit 2)
- COL3A1 (collagen type III alpha 1 chain)
- COL4A5 (collagen type IV alpha 5 chain)
- CRABP1 (cellular retinoic acid binding protein 1)
- CRYZ (crystallin zeta)
- CXCL1 (C-X-C motif chemokine ligand 1)
- CXCL13 (C-X-C motif chemokine ligand 13)
- CXCL5 (C-X-C motif chemokine ligand 5)
- CXCL8 (C-X-C motif chemokine ligand 8)
- CYP4B1 (cytochrome P450 family 4 subfamily B member 1)
- DCP2 (decapping mRNA 2)
- DEFB1 (defensin beta 1)
- DLGAP5 (DLG associated protein 5)
- DNAJA1 (DnaJ heat shock protein family (Hsp40) member A1)
- DNAJB1 (DnaJ heat shock protein family (Hsp40) member B1)
- DNAJB6 (DnaJ heat shock protein family (Hsp40) member B6)
- EFNA1 (ephrin A1)
- FABP6 (fatty acid binding protein 6)
- FAM114A1 (family with sequence similarity 114 member A1)
- FAM13A (family with sequence similarity 13 member A)
- FAM171A1 (family with sequence similarity 171 member A1)
- FLNB (filamin B)
- FOXJ3 (forkhead box J3)
- FRS2 (fibroblast growth factor receptor substrate 2)
- FXR1 (FMR1 autosomal homolog 1)
- GNAQ (G protein subunit alpha q)
- GOLM1 (golgi membrane protein 1)
- GPRC5A (G protein-coupled receptor class C group 5 member A)
- HACD3 (3-hydroxyacyl-CoA dehydratase 3)
- HMGB3 (high mobility group box 3)
- HMMR (hyaluronan mediated motility receptor)
- HNRNPA3 (heterogeneous nuclear ribonucleoprotein A3)
- HSP90AB1 (heat shock protein 90 alpha family class B member 1)
- HSP90B1 (heat shock protein 90 beta family member 1)
- HSPA1A (heat shock protein family A (Hsp70) member 1A)
- HSPA6 (heat shock protein family A (Hsp70) member 6)
- HSPA8 (heat shock protein family A (Hsp70) member 8)
- HSPB8 (heat shock protein family B (small) member 8)
- HSPD1 (heat shock protein family D (Hsp60) member 1)
- HSPH1 (heat shock protein family H (Hsp110) member 1)
- IGL (immunoglobulin lambda locus)
- IRX5 (iroquois homeobox 5)
- ITM2C (integral membrane protein 2C)
- JMJD6 (jumonji domain containing 6, arginine demethylase and lysine hydroxylase)
- KDM5B (lysine demethylase 5B)
- KIF20A (kinesin family member 20A)
- KIF23 (kinesin family member 23)
- KIF5C (kinesin family member 5C)
- KRT19 (keratin 19)
- LITAF (lipopolysaccharide induced TNF factor)
- LOC100272216
- LPAR6 (lysophosphatidic acid receptor 6)
- MAGEA3 (MAGE family member A3)
- MAGED1 (MAGE family member D1)
- MAOA (monoamine oxidase A)
- MAOB (monoamine oxidase B)
- MBP (myelin basic protein)
- NDRG1 (N-myc downstream regulated 1)
- NEDD4L (NEDD4 like E3 ubiquitin protein ligase)
- NME4 (NME/NM23 nucleoside diphosphate kinase 4)
- OBSL1 (obscurin like cytoskeletal adaptor 1)
- OXTR (oxytocin receptor)
- P4HA1 (prolyl 4-hydroxylase subunit alpha 1)
- P4HA2 (prolyl 4-hydroxylase subunit alpha 2)
- PAK4 (p21 (RAC1) activated kinase 4)
- PBK (PDZ binding kinase)
- PCBD1 (pterin-4 alpha-carbinolamine dehydratase 1)
- PDE10A (phosphodiesterase 10A)
- PGK1 (phosphoglycerate kinase 1)
- PIK3C2B (phosphatidylinositol-4-phosphate 3-kinase catalytic subunit type 2 beta)
- PIK3R3 (phosphoinositide-3-kinase regulatory subunit 3)
- PLA2G2A (phospholipase A2 group IIA)
- PLK1 (polo like kinase 1)
- POLG2 (DNA polymerase gamma 2, accessory subunit)
- QPRT (quinolinate phosphoribosyltransferase)
- RAD21 (RAD21 cohesin complex component)
- RCN1 (reticulocalbin 1)
- RNF44 (ring finger protein 44)
- RPL31 (ribosomal protein L31)
- SCUBE2 (signal peptide, CUB domain and EGF like domain containing 2)
- SELE (selectin E)
- SELENOP (selenoprotein P)
- SIK1 (salt inducible kinase 1)
- SLC12A7 (solute carrier family 12 member 7)
- SLC2A1 (solute carrier family 2 member 1)
- SLC5A3 (solute carrier family 5 member 3)
- SMAD3 (SMAD family member 3)
- SMS (spermine synthase)
- SOD2 (superoxide dismutase 2)
- SPP1 (secreted phosphoprotein 1)
- SPR (sepiapterin reductase)
- SST (somatostatin)
- STC1 (stanniocalcin 1)
- STEAP1 (STEAP family member 1)
- STK26 (serine/threonine kinase 26)
- TCF7L2 (transcription factor 7 like 2)
- TMEM45A (transmembrane protein 45A)
- TNFAIP2 (TNF alpha induced protein 2)
- TNNT1 (troponin T1, slow skeletal type)
- TOP2A (DNA topoisomerase II alpha)
- TOX3 (TOX high mobility group box family member 3)
- TPBG (trophoblast glycoprotein)
- TRPS1 (transcriptional repressor GATA binding 1)
- TSPYL5 (TSPY like 5)
- TUSC3 (tumor suppressor candidate 3)
- UBE2C (ubiquitin conjugating enzyme E2 C)
- USP3 (ubiquitin specific peptidase 3)
- XIST (X inactive specific transcript)
- YKT6 (YKT6 vesicular SNARE protein)
- YPEL5 (yippee like 5)
- ZNF292 (zinc finger protein 292)
- ZNF91 (zinc finger protein 91)

Decreased expression (154):
ACADM, ADAM12, ADH1B, ALDH1A1, ALDH1A3, AMDHD2, AREG, ARL4C, ARPP19, ASAH1, ASPH, ATP1B1, BEX1, BGN, BHLHE41, C2CD5, CALML5, CCN3, CD36, CD47, CD59, CDC45, CDC7, CDKN2A, CENPU,
CFI, CILP, COMP, CXCL12, CYP1B1, CYTH1, DACT1, DDB2, DEPTOR, DKK3, DLC1, DLD, DLX2, DTL, DUT, ECM1, EGR3, EIF5A, ELOVL1, EMP1, ENPP1, EREG, ETNK1, ETV1, F3,
FABP5, FBN1, FGFR3, FHL1, FOSL1, GEM, GINS1, GREM1, GSTP1, GULP1, GUSB, H1-0, HLA-DQA1, HMGA2, HOPX, ID4, IFRD2, INHBA, ITGBL1, JUN, KCTD3, KLF4, KRT6B, LAPTM4B, LGALS3BP,
LIG1, LMCD1, LMNA, LRRC17, LRRN3, LSM7, MAN1A1, MCL1, MCM2, MCM4, MCM5, MCM6, MET, MRPL57, MTHFD1, NEAT1, NIBAN1, NOP56, NREP, NT5DC2, NTM, NTRK2, NXT1, PBX1, PCK2,
PCNA, PDGFD, PDLIM3, PEX11A, PHLDA1, PHLDA2, PHYH, PLN, PLS3, PNP, POLE2, PPFIBP1, PRIM1, PRSS2, PRSS3, PTN, PTPRD, PYROXD1, RAD51C, RALA, RBP1, RECQL, RFC2, RNASE1, S100A7,
S100P, SCG5, SERPINB2, SERPINB5, SERPINE1, SERPINE2, SLC16A6, SLC20A1, SNRPB, SOX9, SPINK2, SRPX, SRSF1, SRSF2, STK38L, STX1A, SULF1, THBD, THBS1, TIMM8B, TIPARP, TMEM230, TPSAB1, TPSB2, UNG,
USP1, VEGFC, VSNL1, ZWINT
